AZD8055
Homo sapiens, PTMsigDB

Category: sites that change under a treatment, curated by PhosphoSitePlus

Proteins with sites that go down (4):
- AKT1 (AKT serine/threonine kinase 1): S473 down; PMID 20028854, 25918246
- EIF4EBP1 (eukaryotic translation initiation factor 4E binding protein 1): T46 down; T37 down; PMID 20028854, 26755732
- RPS6 (ribosomal protein S6): S235 down; S236 down; PMID 20028854, 25918246
- RPS6KB1 (ribosomal protein S6 kinase B1): T412 down; PMID 20028854, 26755732
